Experiment: LincIN experiment 286
Species: Homo sapiens
Database: LncRNA2Target, expression changes after lncRNA knockdown or overexpression

Genes that go up (367):
ABCC6P2, ACTR6, ADAM22, ADAMTS6, ADGRB3, AGAP5, AKR1C3, ALG1L2, ALMS1, ANGPT1, ARF5, ARFGAP1, ARHGAP11B, ARHGAP27P1-BPTFP1-KPNA2P3, ARHGEF6, AS3MT, ASNS, ASNSP1, ATP5F1B, BACH1, BAK1, BMS1P4, C1orf53, C1QTNF9, CATSPERT,
CCDC144A, CCDC144BP, CCL4, CDK15, CDRT15L2, CEP295NL, CETN3, CIRSR, CLGN, CLIC2, CLIC3, CNGA1, COX7B2, COX7C, COXFA4L3, CPE, CRTAM, CSAG4, CST6, CST7, CTH, CYP2B6, CYTOR, DDIT4, DDX5,
DGCR5, DHRS3, DKC1, DNHD1, DPY19L2P3, DUXAP10, DUXAP8, DUXAP9, EHMT1, EIF3A, ENTPD4, EWSAT1, FBP1, FKBP9P1, FLJ42393, FN1, FPR1, FRA10AC1, FRMD4B, FST, GAGE10, GCSH, GEMIN2, GEMIN8, GIN1,
GLIDR, GNG11, GNL3, GRIK1-AS2, H2BC3, HCLS1, HERC2P9, HLA-DQB1-AS1, HLA-DRB3, HTRA1, IFI44, IFNA4, IFT25, INSIG2, IRF2BP2, ITGB4, KCNQ5-IT1, KHDC4, KRI1, KRTAP2-2, KRTAP20-1, KRTAP21-2, LAMC2, LAPTM5, LGALS12,
LINC00601, LINC00639, LINC01173, LINC01203, LINC01812, LOC100288637, LOC101928389, LOC101928626, LOC105379861, LOC401585, LOC648987, LOXL2, LTB4R, LXN, LYAR, MAGEC2, MAGED2, MAGEH1, MANEA, MED30, MGAT4A, MIR100, MIR100HG, MIR1204, MIR1271,
MIR1292, MIR1296, MIR1302-7, MIR29A, MIR29B1, MIR3118-1, MIR3118-2, MIR3118-3, MIR3118-4, MIR3161, MIR32, MIR325, MIR328, MIR331, MIR3678, MIR3685, MIR3689A, MIR3689B, MIR3689D1, MIR3689D2, MIR3689E, MIR3689F, MIR369, MIR371A, MIR372,
MIR373, MIR376A2, MIR376C, MIR378D2, MIR378I, MIR381, MIR3913-2, MIR3916, MIR3939, MIR3974, MIR409, MIR412, MIR4326, MIR4435-2HG, MIR4536-1, MIR4536-2, MIR4679-2, MIR4684, MIR4718, MIR4727, MIR4747, MIR487B, MIR5047, MIR505, MIR513C,
MIR516B2, MIR539, MIR541, MIR548H3, MIR548I2, MIR550A1, MIR550A2, MIR550B1, MIR550B2, MIR552, MIR568, MIR571, MIR578, MIR597, MIR599, MIR615, MIR619, MIR654, MIR664B, MIR875, MIR891A, MIR9-1, MIR9-1HG, MIR924, MKX,
MNS1, MOXD1, MRNIP, MT-CO1, MTRNR2L2, MTX2, NDUFB6, NEAT1, NFE4, NKAP, NOP58, NPIPA8, NPIPB15, NPIPB3, NPIPB5, NPIPB6, NPIPB8, NPIPB9, NPY4R, NPY4R2, NSA2, NUCLEOLIN, NUPR1, OASL, OR2V2,
OR5M1, P4HA1, PAGE5, PCDHB8, PDK4, PDXDC2P-NPIPB14P, PFKFB2, PGM5-AS1, PHGDH, PLEKHS1, POT1-AS1, PRAMEF10, PRAMEF18, PRAMEF22, PRAMEF33, PRR27, PSG1, PSMD3, RASA4, RASA4B, RBIS, RGCC, RNF125, RNU5B-1, RNU5E-1,
RNU5F-1, ROCK1P1, RPL30, RPL39, RPLP2, RPS15A, RPS2, RPS3A, RSKR, RSL24D1, RUMY3, RUMY4, SARNP, SCARNA14, SCARNA23, SCARNA4, SCARNA8, SEMA3A, SH2D1B, SLC1A4, SLC5A6, SLC7A6, SMR3A, SMS, SNHG11,
SNORA10, SNORA10B, SNORA11, SNORA14A, SNORA14B, SNORA19, SNORA1B, SNORA24B, SNORA33, SNORA36A, SNORA36C, SNORA38, SNORA38B, SNORA52, SNORA60, SNORA63D, SNORA64, SNORA69, SNORA70G, SNORA72, SNORA80D, SNORD113-2, SNORD113-3, SNORD113-8, SNORD113-9,
SNORD114-16, SNORD114-17, SNORD114-18, SNORD114-19, SNORD114-20, SNORD114-21, SNORD114-22, SNORD114-25, SNORD114-26, SNORD114-27, SNORD114-29, SNORD114-30, SNORD116-10, SNORD116-11, SNORD116-12, SNORD116-13, SNORD116-14, SNORD116-15, SNORD116-16, SNORD116-18, SNORD116-22, SNORD116-24, SNORD121A, SNORD3A, SNORD3B-1,
SNORD3B-2, SNORD3C, SNORD65B, SNORD73B, SNORD82, SNORD84, SNORD93, SOST, SPAG11A, SPIRE1, SPTBN1, SSX7, ST6GALNAC2, STING1, SUGT1, SUSD3, SVBP, SYN3, SYNJ2-IT1, TACSTD2, TAP2, TCEAL8, TCEAL9, TDG, TET3,
TEX35, TFF1, TFPI2, TIMM10B, TIPIN, TMEM128, TNFRSF13C, TNFSF18, UQCRHL, VCAM1, VTRNA1-1, VTRNA1-2, ZBTB20, ZNF415, ZNF511, ZNF675, ZNRF2
